Nitrofurantoin-76 mg/kg in CMC-Rat-Liver-3d
Rattus norvegicus, Enrichr library DrugMatrix

Set type: genes differentially expressed in rat or human cells and tissues after a compound
Resource: https://ntp.niehs.nih.gov/drugmatrix/

Up-regulated or higher (317):
A2m, Abcc2, Acadvl, Acat1, Acox1, Acox2, Acsl1, Acsl3, Acta2, Adi1, Adtrp, Ahcy, Akap17a, Akr1d1, Akr7a3, Aldh6a1, Ang, Aox1, Ap2m1, Apoa1, Apoa2, Apoa5, Apoe, Araf, Arf5,
Arl8b, Tat, Atf3, Atp1b1, Atp5f1a, Atp5f1c, Atp5f1d, Atp5mc2, Atp5mc3, Atp5mf, Atp5pb, Babam2, Bag3, Bcas2, Btf3, Btg2, C17h6orf62-ps1, C1qc, C4bpb, C5h1orf210, C9h2orf69, Ca3, Calm2, Canx, Ccl6,
Ccz1, Cd302, Cd63, Cd74, Cdc50a, Cdip1, Cdo1, Cebpa, Cept1, Ces1e, Chchd3, Chka, Chpt1, Cldn3, Clpx, Cmc1, Cmpk1, Comt, Cope, Cops4, Cops9, Cox7b, Cpb2, Crot, Csad,
Csnk1d, Cstb, Ctsc, Cxcl1, Cxcl9, Cycs, Cyp2c11, Cyp3a18, Dars1, Ddc, Decr1, Depp1, Dio1, Dohh, Dram2, Dstn, Dusp11, Ebpl, Ece1, Egfr, Ei24, Eif2s2, Eif2s3, Eif5, Emc3,
Enc1, Enpp1, Ephx1, Etf1, Ethe1, Fabp7, Fam120a, Fgb, Fgf9, Fmo3, Ftcd, G6pd, Gars1, Gbe1, Gc, Gck, Gclc, Gda, Gdi2, Gk, Gpat4, Gsta2, Gstm1, Gsta3, Gstt3, Guk1,
Hadh, Hebp1, Herpud1, Hmgcr, Hmgn1, Hnrnpa1, Hnrnpm, Hsd17b2, HSD3B, Hsd3b7, Hspa5, Hspb8, Hspe1, Ifrd1, Il1rap, Il6r, Irak1, Ivns1abp, Klf9, Krcc1, Lactb2, Lamtor2, Laptm4b, Lcat, Ldha,
Ldhal1, Litaf, Ltap1, Lurap1l, Mal2, Mbl1, Mfsd2a, Mpc1, Mrpl17, Mrps35, Mst1, Mtss1, Myh9, Ndfip1, Ndufa5, Ndufb8, Ndufs7, Nek7, Nifk, Nipsnap3a, Nit1, Nme2, Nr0b2, Nrep, Nubp1,
Nudt21, Nudt4, Nupr1, P4hb, Pacc1, Papolb, Pcbp1, Pdia3, Pfdn5, Pgcka1, Pgk1, Pgls, Pgrmc1, Pgrmc2, Pkdcc, Polg2, Pon1, Ppcs, Ppm1b, Ppp1r3c, Prdx1, Prdx4, Psma1, Psma4, Psma5,
Psma6, Psmb3, Psme1, Pxmp2, Pxmp4, Rab5if, Rapgef5, Rarres2, Rbbp7, Rbis, Rcl1, Reep6, Retreg1, Retsat, RGD1309362, RGD1565889, Rheb, Rida, Rnf130, Rnf139, Rpl10, Rpl10a, Rpl23, Rpl39, Rps10,
Rps11, Rps15, Rps17, Rps19, Rps20, Rps3a, Rps6, Rps8, Rpsa, RT1-Da, S100a16, Sccpdh, Sdcbp, Sdf2l1, Sdhd, Sds, Secisbp2l, Selenof, Selenop, Serp1, Serpina11, Serpina3c, Serpina3n, Sigmar1, Slc10a1,
Slc22a1, Slc22a18, Slc25a3, Slc27a2, Slc2a2, Slc38a2, Snrnp25, Snx5, Sod1, Sparc, Spp2, Srsf11, Srsf5, Stat3, Stk10, Suclg1, SULT1C1, Sult1e1, Swi5, Tarbp2, Tbca, Tent2, Timm10, Timm13, Tm4sf4,
Tmbim6, Tmed2, Tmed9, Tmem14c, Tmem176a, Tmem183a, Tmem205, Tmem9b, Tpm4, Tprg1l, Tram1, Trap1, Trir, Tsc22d1, Tsc22d3, Tsku, Txn1, Tyrobp, Ube2b, Ube2g2, Ube2v2, Ugdh, Ugp2, Ugt2b15, Ung,
Uqcrc2, Use1, Vmp1, Vps29, Vtn, Wdr1, Wfdc2, Ythdf3, Ywhah, Zc3h15-ps3, Zfand6, Zfp189, Zfp260, Zfp354a, Zfp36, Zfp638

Down-regulated or lower (283):
Aadat, Abcb11, Abcc6, Abhd14b, Acaa2, Acly, Acp2, Acsl4, Acss2, Adh1c, Adhfe1, Adora3, Adra2b, Akr1a1, Akr1c14, Akt1, Alad, Alas2, Alb, Aldh3a2, Amacr, Amfr, Apoc1, Arf4, Asgr2,
Atp5mc1, Atp5po, Atp6v0b, Azgp1, Baat, Banf1, Bola1, C13h1orf115, C1qa, C2, C3, C9, Calm3, Capn15, Carhsp1, Cbs, Ccdc126, Cdh1, Cdipt, Chst10, Churc1, Cideb, Cisd1, Cisd3, Clp1,
Cmbl, Copz1, Cox5a, Cp, Creg1, Creld1, Crym, Csde1, Ctdsp1, Ctsf, Cul3, Cxcl12, Cyp1a2, Cyp2a2, Cyp2c22, Cyp2c6, Cyp2e1, Cyp2f4, Cyp3a9, Cyp51, Cyp7a1, Dab2ip, Dalrd3, Dapk1, Dhrs1,
Diaph1, Dmgdh, Dnpep, Dpyd, Dpys, Dusp2, Dusp7, Ebp, Enpep, Ephx2, Esd, F10, Faap24, Fabp1, Fads1, Fasn, Fbxo9, Fem1b, Fetub, Fh, Fmo1, Fmo5, Fth1, Furin, G0s2,
G6pc1, Gabarap, Gcgr, Gch1, Gckr, Ghdc, Glod5, Glul, Glyatl2, Gnb1, Gnmt, Gnpnat1, Gsap, Gucy1b2, Gys2, Haao, Hacl1, Hao2, Hbs1l, Helz2, Hibadh, Hmga2, Hmgcs1, Hnrnpk, Hp,
Hrg, Hsd17b10, Hsd17b6, Hspa8, Ibsp, Ing4, Inhbe, Inmt, Ip6k1, Isca2, Itih3, Itih4, Kank1, Kcna2, Kdelr2, Pnp, Kynu, Lamp1, Lhpp, LOC120101643, LOC679725, Lrp1, Lrpap1, Macroh2a1, Mag,
Manf, Map2k5, Mapk6, Marchf6, Masp2, Mat1a, Mdh2, Med1, Mgat3, Mgst1, Mogs, Mpp1, Msmo1, Mtarc1, Mtarc2, Mvd, Napa, Ndufa3, Nedd8, Nfe2l2, Nfib, Nipsnap1, Nlgn2, Nme1, Npc2,
Npm1, Nptxr, Nqo1, Nr1h4, Nsdhl, Oaf, Oas1k, Oplah, Pabir1, Pah, Papss2, Park7, Pck1, Pecr, Pemt, Perp, Pgam1, Pgap6, Phb2, Pklr, Plpp3, Popdc2, Ppa1, Ppif, Ppp4r3a,
Prkd3, Proc, Prodh1, Prodh2, Prph, Psmb10, Psmb9, Psmd13, Psmd2, Psmd4, Psph, Pyroxd2, Rab29, Rbp1, Rdh11, Rdh7, RGD1561181, RGD1564906, RGD1565157, Rhot1, Rmnd5a, Rnase4, Rpl12, Rpl29, Rpl35a,
Rpl6, Sc5d, Scn4a, Sdc2, Sdhb, Selenow, Sephs2, Serpina10, Serpina3m, Serpind1, Serping1, Serpini2, Sert1, Slc19a2, Slc25a30, Slc38a3, Slco2b1, Slpi, Smad5, Smim14, Smpd1, Xdh, Sptbn1, Sqor, Srd5a1,
Ssna1, Stat2, Stt3b, Sult1a1, Sult2a1, Tacr1, Tcp1, Tfrc, Tgoln2, Thap3, Tm9sf2, Tmed10, Tmed7, Tmem134, Tmem256, Tmem50a, Tmt1a, Tpt1, Tst, Ttn, Tubb4b, UGT1A6, Upb1, Uqcrh, Urah,
Urod, Vdac3, Vkorc1, Vps51, Wdr13, Xylb, Zfhx4, Zfp36l1
